Organism: Homo sapiens
Source: Harmonizome dataset NIBR DRUG-seq U2OS MoA Box Gene Expression Profiles
Set type: drug perturbation
Association: gene-drug perturbation associations by differential expression of gene following drug perturbation
Measurement: gene expression by RNA-seq

Increased expression (3):
ARF1 C6orf58 UBC

Decreased expression (1):
- RHBDD3 (rhomboid domain containing 3)

Gene set: BF-81-KO31_0.1uM
Dose=0.1uM, (S)-1-(sec-Butyl)-N-((4,6-dimethyl-2-oxo-1,2-dihydropyridin-3-yl)methyl)-3-methyl-6-(6-(piperazin-1-yl)pyridin-3-yl)-1H-indole-4-carboxamide, PRC2/EZH2;EZH2 gene inhibitor targeting EZH2 (Novartis, 68210102)
Link: https://pubchem.ncbi.nlm.nih.gov/compound/68210102
